Organism: Homo sapiens
Source: Harmonizome dataset LINCS L1000 CMAP Signatures of Differentially Expressed Genes for Small Molecules
Set type: small molecule perturbation
Association: gene-small molecule associations by differential expression of gene following small molecule perturbation
Measurement: gene expression by L1000 assay

Increased expression (80):
- 1060P11.3
- ABCG2 (ATP binding cassette subfamily G member 2 (JR blood group))
- ADM (adrenomedullin)
- ATF3 (activating transcription factor 3)
- BAG3 (BAG cochaperone 3)
- BEX4 (brain expressed X-linked 4)
- BTG3 (BTG anti-proliferation factor 3)
- CALD1 (caldesmon 1)
- CCL4 (C-C motif chemokine ligand 4)
- CD52 (CD52 molecule)
- CES1 (carboxylesterase 1)
- CHI3L1 (chitinase 3 like 1)
- COL9A2 (collagen type IX alpha 2 chain)
- DDIT3 (DNA damage inducible transcript 3)
- DNAJB1 (DnaJ heat shock protein family (Hsp40) member B1)
- DNAJB9 (DnaJ heat shock protein family (Hsp40) member B9)
- DUSP1 (dual specificity phosphatase 1)
- DUSP2 (dual specificity phosphatase 2)
- EGLN3 (egl-9 family hypoxia inducible factor 3)
- EGR1 (early growth response 1)
- EPAS1 (endothelial PAS domain protein 1)
- FOS (Fos proto-oncogene, AP-1 transcription factor subunit)
- FTH1 (ferritin heavy chain 1)
- GAGE3
- GATA3 (GATA binding protein 3)
- GPNMB (glycoprotein nmb)
- GULP1 (GULP PTB domain containing engulfment adaptor 1)
- H1-2 (H1.2 linker histone, cluster member)
- H2BC8 (H2B clustered histone 8)
- HERPUD1 (homocysteine inducible ER protein with ubiquitin like domain 1)
- HILPDA (hypoxia inducible lipid droplet associated)
- HLA-DQB1 (major histocompatibility complex, class II, DQ beta 1)
- HMOX1 (heme oxygenase 1)
- HSP90AB1 (heat shock protein 90 alpha family class B member 1)
- HSPA1A (heat shock protein family A (Hsp70) member 1A)
- HSPA6 (heat shock protein family A (Hsp70) member 6)
- HSPA8 (heat shock protein family A (Hsp70) member 8)
- HSPD1 (heat shock protein family D (Hsp60) member 1)
- HSPH1 (heat shock protein family H (Hsp110) member 1)
- HTATIP2 (HIV-1 Tat interactive protein 2)
- IER5 (immediate early response 5)
- IFI27 (interferon alpha inducible protein 27)
- IGFBP5 (insulin like growth factor binding protein 5)
- ISG20 (interferon stimulated exonuclease gene 20)
- JMJD6 (jumonji domain containing 6, arginine demethylase and lysine hydroxylase)
- JUN (Jun proto-oncogene, AP-1 transcription factor subunit)
- JUNB (JunB proto-oncogene, AP-1 transcription factor subunit)
- JUND (JunD proto-oncogene, AP-1 transcription factor subunit)
- KLF6 (KLF transcription factor 6)
- KLHL24 (kelch like family member 24)
- LOC100505650
- MAFF (MAF bZIP transcription factor F)
- MCOLN1 (mucolipin TRP cation channel 1)
- ME1 (malic enzyme 1)
- MEIS2 (Meis homeobox 2)
- MMP11 (matrix metallopeptidase 11)
- MMP9 (matrix metallopeptidase 9)
- MXI1 (MAX interactor 1, dimerization protein)
- NDRG1 (N-myc downstream regulated 1)
- NQO1 (NAD(P)H quinone dehydrogenase 1)
- NR4A1 (nuclear receptor subfamily 4 group A member 1)
- PAGE4 (PAGE family member 4)
- PALLD (palladin, cytoskeletal associated protein)
- PECAM1 (platelet and endothelial cell adhesion molecule 1)
- PLIN2 (perilipin 2)
- PPP1R15A (protein phosphatase 1 regulatory subunit 15A)
- RGCC (regulator of cell cycle)
- RGS1 (regulator of G protein signaling 1)
- RHOB (ras homolog family member B)
- SERPING1 (serpin family G member 1)
- SFRP4 (secreted frizzled related protein 4)
- SLC47A1 (solute carrier family 47 member 1)
- SLC6A8 (solute carrier family 6 member 8)
- SPINK2 (serine peptidase inhibitor Kazal type 2)
- SPRY1 (sprouty RTK signaling antagonist 1)
- TBXA2R (thromboxane A2 receptor)
- TKT (transketolase)
- TUBB2A (tubulin beta 2A class IIa)
- TXNRD1 (thioredoxin reductase 1)
- VEGFA (vascular endothelial growth factor A)

Decreased expression (99):
C7, STEAP1, NPY1R, PDGFD, ARL6IP5, TFF1, AMFR, IFI16, TNC, CYP3A5, DAPK1, MAPK13, LTBP3, CDC20, CXCL1, USP22, SLC4A4, PLK1, PLAT, SERPINE2, CENPA, TGFBR3, RGS2, CEMIP2, TOX3,
TFPI2, CLDN1, TGFBR2, ALCAM, GPRC5A, DUSP4, COPS7A, LAMB1, SRSF6, CXCL6, BUB3, LYPLA1, TM4SF1, CPS1, ARHGAP29, RARRES1, HES1, RRP1B, KRT7, SRPX, PEG10, AGR2, CFH, ADO, ANXA3,
ADRB2, NAT1, IGFBP1, CRYBG1, TOP2A, TMX1, MARCKSL1, WWTR1, ALDH1A3, SLC19A2, GALNT2, CRIP1, HOXC6, MAGED1, UGCG, CTSC, FLNB, DHCR24, MSH6, SCEL, KCTD12, MYC, JADE1, TSPAN8, JADE2,
TMEM47, XPNPEP1, CXCL5, AREG, CCNA2, SPARC, KLF5, STAT3, GPX1, IGFBP4, SYNCRIP, PLAC8, GALNT3, TCN1, TRIM14, MMD, FABP5, SKP2, SST, TMEM100, NNMT, KRT10, RCAN1, TIPARP

Set: BRD-A68065211_2-[(chloroacetyl)(3-chlorophenyl)amino]-N-cyclohexyl-2-pyridin-3-ylacetamide_HCC515_6.0_h_10.0_um
